Gene list: Cinacalcet_LS 180
Species: Homo sapiens
Database: Harmonizome dataset Tahoe Therapeutics Tahoe 100M Perturbation Atlas
Description: Cinacalcet perturbation in LS 180 cell line (Tahoe Therapeutics)
Set type: drug perturbation
Association: gene-drug perturbation associations by differential expression of gene following drug perturbation
Measurement: gene expression by RNA-seq

Increased expression (100):
- NDRG1 (N-myc downstream regulated 1)
- FAM13A (family with sequence similarity 13 member A)
- VEGFA (vascular endothelial growth factor A)
- TXNIP (thioredoxin interacting protein)
- DDIT4 (DNA damage inducible transcript 4)
- EEF2 (eukaryotic translation elongation factor 2)
- RBPJ (recombination signal binding protein for immunoglobulin kappa J region)
- RNF145 (ring finger protein 145)
- EREG (epiregulin)
- P4HA1 (prolyl 4-hydroxylase subunit alpha 1)
- FTH1 (ferritin heavy chain 1)
- WDR45B (WD repeat domain 45B)
- ANXA2 (annexin A2)
- FHIP1A (FHF complex subunit HOOK interacting protein 1A)
- UBA6 (ubiquitin like modifier activating enzyme 6)
- EZR (ezrin)
- CCNY (cyclin Y)
- FNBP1L (formin binding protein 1 like)
- MUC6 (mucin 6, oligomeric mucus/gel-forming (gene/pseudogene))
- PCBP2 (poly(rC) binding protein 2)
- GOLGA4 (golgin A4)
- KMT2E (lysine methyltransferase 2E (inactive))
- ESYT2 (extended synaptotagmin 2)
- MMAB (metabolism of cobalamin associated B)
- SETD5 (SET domain containing 5)
- RPL13A (ribosomal protein L13a)
- GPRC5A (G protein-coupled receptor class C group 5 member A)
- DSPP (dentin sialophosphoprotein)
- MXI1 (MAX interactor 1, dimerization protein)
- HILPDA (hypoxia inducible lipid droplet associated)
- RALGPS2 (Ral GEF with PH domain and SH3 binding motif 2)
- NUP58 (nucleoporin 58)
- RSRC2 (arginine and serine rich coiled-coil 2)
- SPTBN1 (spectrin beta, non-erythrocytic 1)
- PPP1R15A (protein phosphatase 1 regulatory subunit 15A)
- TMSB4X (thymosin beta 4 X-linked)
- ERO1A (endoplasmic reticulum oxidoreductase 1 alpha)
- ANXA1 (annexin A1)
- GPCPD1 (glycerophosphocholine phosphodiesterase 1)
- BHLHE40 (basic helix-loop-helix family member e40)
- RAB6A (RAB6A, member RAS oncogene family)
- ARHGAP29 (Rho GTPase activating protein 29)
- NUPR1 (nuclear protein 1, transcriptional regulator)
- FOS (Fos proto-oncogene, AP-1 transcription factor subunit)
- GDF15 (growth differentiation factor 15)
- TSC22D2 (TSC22 domain family member 2)
- XPOT (exportin for tRNA)
- INSIG1 (insulin induced gene 1)
- GARS1 (glycyl-tRNA synthetase 1)
- TMEM41B (transmembrane protein 41B)
- S100A14 (S100 calcium binding protein A14)
- PDS5B (PDS5 cohesin associated factor B)
- ELF3 (E74 like ETS transcription factor 3)
- OXSR1 (oxidative stress responsive kinase 1)
- RREB1 (ras responsive element binding protein 1)
- MINDY2 (MINDY lysine 48 deubiquitinase 2)
- ERRFI1 (ERBB receptor feedback inhibitor 1)
- RLF (RLF zinc finger)
- SLC7A11 (solute carrier family 7 member 11)
- MED13L (mediator complex subunit 13L)
- TNKS (tankyrase)
- DNM2 (dynamin 2)
- TNFRSF21 (TNF receptor superfamily member 21)
- USP6NL (USP6 N-terminal like)
- CENPF (centromere protein F)
- BNIP3L (BCL2 interacting protein 3 like)
- AFDN (afadin, adherens junction formation factor)
- WAC (WW domain containing adaptor with coiled-coil)
- CTNNB1 (catenin beta 1)
- ADAM9 (ADAM metallopeptidase domain 9)
- SREBF2 (sterol regulatory element binding transcription factor 2)
- LUC7L3 (LUC7 like 3 pre-mRNA splicing factor)
- AREG (amphiregulin)
- UGCG (UDP-glucose ceramide glucosyltransferase)
- PRAG1 (PEAK1 related, kinase-activating pseudokinase 1)
- MAP3K2 (mitogen-activated protein kinase kinase kinase 2)
- LMO7 (LIM domain 7)
- KDM6A (lysine demethylase 6A)
- CCNL1 (cyclin L1)
- LRRC1 (leucine rich repeat containing 1)
- H2AC6 (H2A clustered histone 6)
- PGK1 (phosphoglycerate kinase 1)
- RAB3GAP1 (RAB3 GTPase activating protein catalytic subunit 1)
- SUCO (SUN domain containing ossification factor)
- COPA (coat protein complex I subunit alpha)
- TPD52 (tumor protein D52)
- YTHDC1 (YTH N6-methyladenosine RNA binding protein C1)
- SPINT1 (serine peptidase inhibitor, Kunitz type 1)
- ZFAND5 (zinc finger AN1-type containing 5)
- RAP1B (RAP1B, member of RAS oncogene family)
- KLF6 (KLF transcription factor 6)
- UBR2 (ubiquitin protein ligase E3 component n-recognin 2)
- NCKAP1 (NCK associated protein 1)
- ITGA6 (integrin subunit alpha 6)
- INSIG2 (insulin induced gene 2)
- RBM39 (RNA binding motif protein 39)
- GSK3B (glycogen synthase kinase 3 beta)
- PNN (pinin, desmosome associated protein)
- HACD2 (3-hydroxyacyl-CoA dehydratase 2)
- LIPH (lipase H)

Decreased expression (100):
HSP90B1, PTMA, AHNAK, SLC12A2, NPSR1, CEMIP, NALF1, GMDS, HSPA5, GAPDH, HSP90AA1, CD55, ATP1B1, TPT1, RPS27A, SMYD3, FHIT, RPL23, EXT1, FAT1, PDE4D, ALCAM, AGAP1, TMSB10, CADPS,
RPS8, KRT8, PDIA4, ANTXR2, IMMP2L, GPHN, RAD51B, ACTG1, VCL, RPS24, GRIN2B, NPM1, PTPRK, MYO1E, CD44, ZBTB20, FOXP1, ACTN4, KLF5, RPL34, ONECUT3, MYO1D, CCSER1, UBC, RPL26,
RPLP1, EXOC4, TRAPPC9, RPL9, RAB10, RPLP2, ASPH, PRKDC, S100A6, ANK3, PATJ, CALR, ENO1, SLC35F3, RABGAP1L, EIF4G3, PARD3B, NRXN3, RPL31, DIAPH2, RPS25, CANX, PSD3, NAP1L1, MECOM,
MSI2, ITPR2, RPS19, RPS23, RPS6, SEL1L, FRMD5, HNRNPU, MAML2, TMTC2, CCND1, FAF1, DDX5, LPP, RPS17, CTNNA1, EXOC6B, RPL4, CALM1, HNRNPA2B1, SPTAN1, DLGAP1, LRCH1, DNAJC5, TRMT11
